Organism: Homo sapiens
Source: Enrichr library LINCS L1000 Chem Pert
Set type: genes differentially expressed after treatment with a drug or compound
Resource: https://clue.io/

Up-regulated or higher (159):
EPHX1, KCNMB4, IFI27, TSPAN7, IFI30, COL1A2, WIF1, AKR1C2, XPNPEP1, FXYD1, AREG, KCNMA1, AMFR, FBP1, SNX10, TPP1, ISG15, VAMP7, RBP1, TYROBP, RAB31, CYBRD1, MT1M, TMEM45A, ADD3,
GPNMB, ALDOB, DAP, GPX3, EPCAM, ICAM1, COL3A1, ALOX5AP, CTSC, ANKRD36B, SCNN1A, PCK1, IGFBP7, SERPINE2, IGFBP5, TPM4, IDO1, APOBEC3G, CDH11, PDGFRA, ESR1, FOSB, ADH1B, ASPN, COL5A2,
TMEM176B, GLT8D2, HBE1, SEPTIN6, METRN, NUCB1, LTA4H, GSTP1, SERPINF1, HBB, CYBA, LYN, IDS, TBC1D9B, LGALS3BP, MMP19, RGS5, ECM1, CTTN, SERPING1, SAT1, DAB2, COLEC12, ACAA2, IFITM1,
IGFBP2, GPC4, HLA-G, AKR1C1, KRT8, CCN1, HLA-DQA1, GPI, MPP1, COL18A1, COL6A3, TARBP1, AKR1C3, NPIPB3, IGFBP3, MXRA7, AGL, H1-2, GATM, TMT1A, TMBIM6, PDK4, EGR1, XIST, CST7,
DKK3, FOLR1, HMGN5, GPM6A, GUK1, SEL1L3, BSG, CD46, TUBB2B, SERPINA1, RGCC, THBS1, SLC39A8, A2M, PLAT, S100A11, MMP9, ANXA11, THBS2, PLBD1, AQP1, CCL4, STK26, TIMP3, ADIPOR1,
PTN, LGALS3, FCER1G, CYB5A, TLR4, DPYSL3, SERPINA5, CPB1, SCGB1A1, C5AR1, ENPP2, NR2F1, STC1, NBL1, TGFB1, ADIRF, ALDH5A1, CADM1, AP3S1, FAXDC2, GUSBP3, SFRP4, RABGAP1L, RABAC1, SUCLG2,
COL1A1, MMP1, MAN1A1, NQO2, AKR7A3, RAP2C, LAMP3, FGFR3, CCN2

Down-regulated or lower (122):
ACSL3 ACTA1 ADGRG6 AKAP1 ARF6 ASCC3 ATMIN ATP1B1 ATP2A2 ATP6V1B2 B3GNT1 BAG3 BLCAP C1orf116 CALM1 CANT1 CCNA2 CCNB2 CD164 CDC123 CDC20 CDC25A CDC25B CDC42EP4 CDK7
CDKN1A CDKN1B CEBPB CHMP7 CHORDC1 CKS2 CNOT7 CRNKL1 CXCL14 DAG1 DDIT4 DEPDC1 DKK1 DLGAP5 DNAJA1 DNAJB1 DUSP7 ECT2 ERBB2 FEN1 G3BP2 GPATCH8 GRB10 GSPT2 H2AX
HMGCS1 HOXC6 HPGD HSPA8 HSPH1 IMP3 INHBB KEAP1 KIF20A LMNB1 MAK16 MAPK6 MAT2A MB MCM10 MED1 MMP7 MOB4 MYBPC1 MYC NET1 NFIB NFKBIA NGDN NKX3-1
NOL11 NPEPPS NRIP1 NUP50 NUP62 PCNA PIP4K2B PLAC8 PLK1 PNP PPP3CA PROM1 PRP4K PSMD11 PUM1 RAB14 RAE1 RIOX1 RNMT RNPS1 RRS1 S100A7 SAC3D1 SACS SETX
SLC30A1 SMAD1 SNAP25 SYNCRIP TBP TFAM TM4SF1 TMEM97 TMX4 TNFRSF10B TOB1 TOB2 TOMM70 TXLNA TYMS UBE2C USP1 USP22 WDR82 YWHAE ZBTB18 ZNF217

Gene set: LJP006 LNCAP 24H-CGP-60474-10
